Organism: Homo sapiens
Source: Enrichr library LINCS L1000 Chem Pert
Set type: genes differentially expressed after treatment with a drug or compound
Resource: https://clue.io/

Up-regulated or higher (113):
AASS ADCY2 ADH5 ADRA2A ADRA2B AK2 AKR1B1 AMDHD2 ANKRA2 ANKRD10 ANP32A AP2S1 APOE ARHGAP28 ARHGAP33 ARHGAP35 ARHGEF3 ARL6IP1 ASGR2 ASMTL-AS1 ASRGL1 ATP11A ATP2B1 ATP2B3 BAHCC1
BAP1 BCLAF1 BTBD2 BTF3P11 C11orf71 C2CD5 C6orf62 CACNG4 CACNG5 CARMIL1 CCL25 CCR9 CD44 CDC40 CDH3 CDHR1 CEP76 COBL COL8A2 COPZ2 COQ8A COX16 CRCP CRIM1 CTRL
DCAF10 DDX28 DKK3 DLEC1 DNAH6 DNAH9 DPYSL3 DSG2 DUSP5 DYNC2LI1 EHD2 EI24 EMC7 EN1 ENTREP3 EPOR ERLIN1 FAM149B1 FBXL12 FBXO38 FGF5 FOXC2 GABRB3 GINS2 GLP2R
GRID2 GRIK1 GYS1 HCFC2 HEMK1 HNF4G HOMER2 HSD17B11 IGFBP1 JPT2 KIF5C LAP3 LEPR MAIP1 MNAT1 NABP1 NALF1 NOS3 PCDH7 PHKB REEP5 REG1CP SH3BP5 SLC27A3 SORBS3
SPAG7 SPEN STX1A TALDO1 TANC2 TARBP1 TCERG1 TRIM13 UBE2C UBQLN2 UTP14A ZNF821 ZWINT

Down-regulated or lower (14):
GNB1 PPIG DIMT1 PLCB3 DHX29 CAPRIN1 ETF1 ATG12 MELK PSMD10 IL16 UBR7 COPB2 ADRA1A

Gene set: CPC020 HT29 6H-5-azacytidine-10.0
